Organism: Homo sapiens
Source: Enrichr library RNAseq Automatic GEO Signatures Human
Set type: genes differentially expressed between conditions of a GEO RNA-seq study

Up-regulated or higher (250):
AC004813.1, AC006042.8, ADAMTSL3, AHSA2P, AKAP9, ANKRD12, ANKRD36B, ANLN, ANO9, AP000769.1, ARHGAP12, ARHGAP5, ARID2, ARID4A, ASH1L, ASTN2, ATAD2B, ATAD5, ATP9B, ATRX, ATXN3, ATXN3L, BACH1, BAZ2B, BCAP29,
BDP1, BLOC1S6, BMS1P1, BOD1L1, BP-21264C1.1, BPTF, BRAF, BRCA2, BRD10, BRIP1, BRWD1, C4orf36, CASP8AP2, CCAR1, CCDC186, CCDC66, CCDC88A, CCDC91, CCNL1, CCNT2, CDKL5, CENATAC, CENPC, CENPE, CEP152,
CEP162, CEP295, CEP97, CFAP54, CHD9, CKAP2, CLIP1, CNTRL, COPS2, CTDSPL2, CWC22, CYSLTR1, DAAM1, DDHD1, DDX46, DEK, DHX36, DIS3, DMTF1, DNTTIP2, DOP1A, ERBIN, ETAA1, FAM228B, FAM241A,
FAM76B, FAR2P2, FAR2P4, FNBP4, FNIP1, FRK, FRMD5, FXR1, GCC2, GCLC, GNRHR2, GOLGA4, GOLGA8A, GOLGA8B, GOLGA8N, GOLGB1, GS1-600G8.4, GTF2IP20, HERC2P8, HERC2P9, HLA-DQA1, HSD17B2, HTN1, INTU, JMJD1C,
KIAA1328, KIF11, KIF14, KIF18A, KIF20B, KIF5B, KMT2C, KMT2E, KNL1, KNTC1, KPNA5, KRIT1, KTN1, LARP7, LCORL, LENG8, LRRC37A2, LRRCC1, LUC7L3, MAB21L3, MAP4K5, MARCHF7, MED13, METTL14, MIER1,
MIPOL1, MIS18BP1, MKLN1, MOB1B, MORC4, MPHOSPH9, MRNIP, MTCO1P1, MYSM1, N4BP2, N4BP2L2, NAIP, NCAM2, NEDD4, NEMF, NFAT5, NHLRC2, NIPBL, NKTR, NLRP1, NOPCHAP1, NPAT, NSRP1, NUCB2, OGA,
OPA1, ORC4, PAXBP1, PCM1, PCSK5, PDIK1L, PGM2L1, PGM5P2, PHC3, PHF3, PHIP, PHTF2, PI4KAP1, PI4KAP2, PKN2, PLK4, PNISR, PNN, POTEE, POTEI, PPIG, PRP4K, PRPF40A, PTBP2, PVRIG2P,
RABGAP1L, RAD50, RANBP2, RASEF, RB1CC1, RBM25, RBM41, REL, REST, REV3L, RIF1, RNPC3, RP11-124L9.2, RP11-206L10.2, RP11-274B21.1, RP11-274B21.2, RP11-74M13.4, RPAP2, RPAP3, RSF1, RSRC2, RUFY2, SETX, SKIC3, SLC35A3,
SLK, SLTM, SMC3, SMC4, SMC6, SMG1, SNX13, SOD2, SPDYE16, SPTA1, SREK1, SRSF11, STAG2, SULT1B1, TAX1BP1, TBC1D8B, TET2, TLK1, TMEM161B, TMEM212, TMEM45A, TRIM52, TRPM7, TTC14, TTC3,
TUT4, TWF1, UBLCP1, UFL1, UPF3B, USP15, USP34, USP47, VPS13B, WAC, WASHC4, WDPCP, WHAMMP3, WRN, ZBTB37, ZGRF1, ZNF117, ZNF292, ZNF33A, ZNF507, ZNF518A, ZNF652, ZNF721, ZNF83, ZNF92

Down-regulated or lower (250):
AAMP, ABCF2, ADRM1, AEN, AGPAT1, AHSA1, ALDH18A1, ALG3, ALKBH5, AP2M1, AP2S1, AP5B1, APH1A, ARF1, ARPC4, ATP5F1B, ATP5MC3, ATP6V1F, B3GALT6, B4GALT2, B4GALT3, BAK1, BCAP31, BCL2L12, BOP1,
BYSL, C1orf122, CANT1, CAPN1, CBX2, CCDC85B, CCNQ, CCT3, CD151, CDC20, CDC25A, CENPB, CFL1, CHCHD2, CHTF8, CNDP2, CSK, CUTA, CYREN, DAXX, DDX54, DGCR2, DGCR6L, DHX16, DHX34,
DNAJB1, EHD1, EHMT2, EIF3FP3, EIF3I, EIF4A3, EIF4EBP1, EIF4G1, EIF5A, EIF6, ELOVL1, ENO1, ESS2, EXOSC4, FASTKD4, FEN1, FKBP4, FLAD1, FLII, FNTB, FPGS, FTSJ1, GAPDH, GCN1, GEMIN4,
GNB1L, GSK3A, GUK1, HAX1, HDGF, HM13, HMOX2, HPS6, HSD17B10, HSP90AB1, HSPA1B, HSPA8, HYAL2, ICAM3, IFRD2, IMP4, IPO13, IRF3, ISG20L2, JAGN1, JTB, KIAA2013, KLF16, KLHDC3, LLFOS-48D6.2,
LRFN4, LSM10, LSM2, LYL1, MAX, MEA1, METTL13, MFN2, MIEF1, MLEC, MON1A, MPV17L2, MRM1, MRPL12, MRPL14, MRPL37, MRPS12, MRPS2, MTG2, NABP2, NCDN, NDUFAB1, NDUFB11, NELFB, NF2,
NHERF1, NLE1, NME1-NME2, NOC4L, NOP16, NPM3, NTMT1, NUP188, NUP62, NXT1, OGDH, PDCD11, PDXK, PGAM5, PIM2, PKN1, PKP3, POLR1G, POLR1H, POLR2F, PPM1G, PPP1CA, PPP1R14B, PPP2R1A, PPP2R5D,
PRCC, PRDX1, PRDX6, PRPF4, PRPF6, PSMA7, PSMB3, PSMB4, PSMC4, PSMD2, PSMD4, PSME3, PTDSS1, PTP4A3, PTPA, PYCR1, RAB5C, RAB5IF, RANGAP1, RNF187, RP11-343C2.11, RPN1, RPS10, RPS19BP1, RPS21,
RPS2P5, RPSA, RPUSD1, RRP12, RUVBL1, RUVBL2, S100A11, SCAF1, SCYL1, SEC61A1, SERPINH1, SF3B4, SF3B5, SLC1A5, SLC29A1, SLC35B2, SLC35C1, SLC43A3, SLC4A2, SLC52A2, SLC61A1, SLX9, SMARCD2, SNU13, SNX17,
STIP1, STUB1, SURF4, SUV39H1, SYNGR2, TBC1D10B, TCOF1, TEAD4, THAP4, THOC3, TK1, TKT, TMEM109, TMEM115, TMEM201, TMEM250, TMUB1, TPI1, TPRA1, TRAF2, TRAP1, TRIM27, TRMT112, TSPO, TTC4,
TUBA1C, TUBB, TUFM, TXNDC5, UBE2S, UBE2SP2, UBL4A, UCK2, UQCRC1, URB1, UROD, USP5, VARS1, WDR46, WDR5, WDR77, XPO6, YIF1A, YRDC, ZBED1, ZBTB9, ZNF282, ZNF296, ZNF593, ZNRD2

Gene list: Talens-Mediated Genome-Editing Exploring Abnormality GSE69678 1
Study: GSE69678
